# CPC006 HEPG2 6H-BRD-K92317137-10.0

Organism: Homo sapiens
Source: Enrichr library LINCS L1000 Chem Pert
Set type: genes differentially expressed after treatment with a drug or compound
Resource: https://clue.io/

Up-regulated or higher (189):
APEH, GATA3, C5, NUSAP1, PTPRF, CEP76, AKR1B1, RITA1, ERG, PTK2B, AQP1, GRM1, CLDN7, CBX3, SNHG20, SH3BP5, CENPI, DMPK, ZNHIT6, FOXJ2, ARHGAP33, ADRA2A, TMEM97, UTP25, CENPS,
CEACAM5, BSPRY, LOXL1, ZSCAN12, ACO2, BEX4, CAT, ARHGEF10, FOXF1, ZC3H7B, CALM3, YJU2, AKAP9, SYNGR3, GAS2, PHGDH, ZXDB, AAK1, GRIK1, EIF4B, CD44, BNC2, ESR1, CLOCK, CRYGA,
NREP, ZNHIT3, BPESC1, ALDH3A1, FBL, CLN3, DICER1, ZNF783, PAX4, MELK, GPR22, HOMER2, BTG3, ATF7IP, CCL25, GHITM, PLCE1, AMZ2, BCR, DNAJA3, LOX, CCDC59, CRKL, SLC5A6, HSP90B1,
DERA, CNPY2, BIN2, PRCP, ADH5, DYNC2LI1, HNRNPAB, ZNF787, CARMIL1, DCTD, FBXL6, CASP6, TOMM70, GRN, CCT8, UTP14A, CREB1, CASKIN2, STX1A, PMM2, HADHA, AKAP8L, KIF5C, AMDHD2, KAT7,
BCLAF1, ALDOB, EDEM3, EP300, CYLD, DKK3, IGHM, GMPPA, ASMTL, TAF4, TLCD3A, HNF4G, REG1CP, ZNHIT2, CHD7, ENTREP3, ATXN7L1, ETHE1, DNAI2, C11ORF48, ALX3, AASS, EIF3M, BIRC2, COQ8A,
ARHGAP25, CTF1, CIB2, C11orf71, EN1, B3GALT2, MPC2, KHDRBS3, ABCA2, ATP6V1E1, MBNL1, LAP3, LMO4, CDHR1, CLEC4M, CCDC186, ATP11A, CDH3, CAMK2B, GLP2R, ANKRA2, ANKRD12, RHOV, AMIGO2, FBXL12,
DHRS12, DNTTIP2, NPEPL1, DCAF11, FN1, PLCB3, VWA7, BBX, ABCA5, CCR9, ZNF79, MYO10, REEP5, HCRT, MAPKAPK5-AS1, AGGF1, PKP3, CD81, CHD8, JPT2, CHMP1B, CRYGC, ERLIN1, CD40, PRY,
ZWINT, ANXA4, MPIG6B, FAIM, CPD, ARHGAP35, POLE2, SLC25A13, AHSA1, BAP1, HEMK1, HSPH1, KLHL21, ANP32A

Down-regulated or lower (52):
- FGFR2 (fibroblast growth factor receptor 2)
- IPO13 (importin 13)
- LHCGR (luteinizing hormone/choriogonadotropin receptor)
- WNT7A (Wnt family member 7A)
- CRYBB1 (crystallin beta B1)
- SHLD2 (shieldin complex subunit 2)
- IMPDH1 (inosine monophosphate dehydrogenase 1)
- ZNF821 (zinc finger protein 821)
- DNAH3 (dynein axonemal heavy chain 3)
- CD164 (CD164 molecule)
- IKBKE (inhibitor of nuclear factor kappa B kinase subunit epsilon)
- SHTN1 (shootin 1)
- PROM1 (prominin 1)
- EMX1 (empty spiracles homeobox 1)
- PKLR (pyruvate kinase L/R)
- KRT10 (keratin 10)
- ADAM5 (ADAM metallopeptidase domain 5 (pseudogene))
- EFHD1 (EF-hand domain family member D1)
- ENOPH1 (enolase-phosphatase 1)
- PRNP (prion protein (Kanno blood group))
- EGFR (epidermal growth factor receptor)
- HIF1AN (hypoxia inducible factor 1 subunit alpha inhibitor)
- IL22RA1 (interleukin 22 receptor subunit alpha 1)
- IFT74 (intraflagellar transport 74)
- RASA3 (RAS p21 protein activator 3)
- LSR (lipolysis stimulated lipoprotein receptor)
- GNG5 (G protein subunit gamma 5)
- CDC16 (cell division cycle 16)
- WSB2 (WD repeat and SOCS box containing 2)
- CIB2 (calcium and integrin binding family member 2)
- PEX11A (peroxisomal biogenesis factor 11 alpha)
- BMAL1 (basic helix-loop-helix ARNT like 1)
- ARL4A (ARF like GTPase 4A)
- DOCK2 (dedicator of cytokinesis 2)
- TM4SF1 (transmembrane 4 L six family member 1)
- IL1R1 (interleukin 1 receptor type 1)
- NRP1 (neuropilin 1)
- NRSN2 (neurensin 2)
- KCND3 (potassium voltage-gated channel subfamily D member 3)
- RPL18 (ribosomal protein L18)
- IGHM (immunoglobulin heavy constant mu)
- CNIH1 (cornichon family member 1)
- PSME2 (proteasome activator subunit 2)
- CYSLTR2 (cysteinyl leukotriene receptor 2)
- NRTN (neurturin)
- CD86 (CD86 molecule)
- ASCL1 (achaete-scute family bHLH transcription factor 1)
- GGCX (gamma-glutamyl carboxylase)
- DAXX (death domain associated protein)
- STAT5B (signal transducer and activator of transcription 5B)
- IL6ST (interleukin 6 cytokine family signal transducer)
- AMH (anti-Mullerian hormone)
